Organism: Homo sapiens
Source: Enrichr library L1000 Kinase and GPCR Perturbations
Set type: genes differentially expressed after knockdown, knockout, mutation or overexpression of the named gene
Resource: https://clue.io/

Up-regulated or higher (300):
USP7, NEUROG1, OBSCN, FN3K, GSTZ1, PDGFRB, RLBP1, CAPN6, RELA, OCM2, TBR1, NRP2, ITFG2, GPR68, TRDMT1, AKAP3, PDK2, NIPBL, ATG13, ZNF197, CTNNAL1, RXFP3, ZNF669, SOS2, ARF1,
CNNM1, ZCCHC4, MAPRE3, ALX4, ZG16, IL5RA, LPCAT4, CD33, NDOR1, EIF2B4, MUC3B, SLC12A4, GLRA1, DEF6, RPL10L, FOSB, PGK2, SRPK3, TEF, MRPL20, SLC49A3, PHKA2, TNP2, PKNOX2, KISS1,
GRIN2D, GPT, LOXL3, ARGLU1, EDN2, IKZF4, PBXIP1, ILF3, KEL, KDM2A, ADCY1, DLL3, PML, ZFAND3, PYGO1, LOC441601, MLN, NXT2, MUM1, SFSWAP, TRIM3, IFT38, RASA3, HS6ST1, CEND1,
GLI2, ZC3H14, OXCT1, DDA1, CLTCL1, RRAS, MRPS14, EZH1, INCENP, CADM3, BTK, PRX, EWSR1, CMKLR2, TACR3, DNAH9, LOC100130331, PPP2CB, GREB1L, TOR3A, HCG9, DPY19L2P2, HES2, TP53, AATF,
GJB4, HOXB13, IL6, GPR12, LOC100287590, DNAH2, DGKQ, NRDE2, TCP10L, NR2C2, AASDHPPT, TRAPPC14, MLLT1, NRIP2, MUSK, SPACA1, FCGBP, PGLYRP1, MYL5, CCKAR, NEUROG3, SARDH, KIAA0408, MIP, SIK3,
H2AC18, RRAD, CCDC186, NFYC, ZNF254, LUZP2, JAG1, DNM2, LOC220077, HOXB8, TBX5, GNRH1, CHRNA3, ZNF174, EPOR, SLC2A1, GEMIN7, MYEF2, P2RX3, SENP3, HTR2C, SPATA1, BFSP1, NOS3, ZEB1,
MAP3K14, PPARG, MYCNOS, SLC66A2, EPB41L5, TAF7L, CSNK2A1, LZTS1, KRT38, ATXN3, KCNK13, NRF1, CDX1, LEFTY2, APBB3, BCAR3, POLRMT, HMGB1, FLJ20712, GABRG2, SHH, ZNF710, FOXB1, NTN1, USP9X,
UNC5C, ZBED5, CTCF, HTR7P1, TEX13A, RAPGEF1, CDH13, JAK2, PNRC1, MAPK8IP1, GDNF, ACTL7A, TNXB, EPAS1, COASY, PPIEL, LOC647070, ACOX3, NEURL1, RANBP6, MZF1, EFNA2, TBX1, ZNF154, NSUN3,
GVINP1, PIAS2, H3C6, GNB5, IL18BP, SLC15A1, MECOM, PYY, GSG1, ATP12A, EML2, SEC22B, CD37, NPHS2, GATA2, KIF25, GJA9, CWC25, BMP8A, C1orf50, CLEC1A, CEACAM21, FLJ13224, UBE2L6, POLR2E,
ASAP2, ZIC4, KREMEN2, GTF2H4, RALGDS, RNASET2, CCAR2, ZFP64, BORA, ZPR1P1, ATRX, STK10, SLC30A4, MBD2, PRM1, LRRC1, PPIAL4A, CDC34, NXPH4, IKZF1, CEP152, EXTL1, TNFRSF13B, FBXW11, PLEKHJ1,
NEUROD4, EIF2AK1, AVPR1B, PDAP1, TPCN1, BMP2K, NCSTN, SNCG, GLP2R, HIC2, NAGK, ARNT, TECR, RBBP9, TTC22, RBMXL2, ZSWIM1, FANCL, PGP, LCOR, RIN3, GNAL, SLC39A9, H4C11, ITGA9,
ZNF770, TNR, FOXD3, ELL, NRXN2, DHRS12, TLE5, LOC282997, PTPN21, COX10, PLCB3, CGGBP1, ZNF79, CALM1, ZNF335, MPI, RPS2P45, POTEKP, SPACA9, AP5Z1, NUDT13, DCAF4, BLK, FER, CAPN10

Down-regulated or lower (300):
AARSD1 ABCG5 ACAT1 ACTG1 ACTR3 ADARB1 ADCYAP1 ADGRG6 ADH1A AFF4 AGPAT1 AKAP9 AMOT ANAPC1 ARHGEF6 ARID1A ARK2N ARMH3 ARPP19 ATG101 ATG5 AVPR1A AZU1 BCL2 BCL2L13
BECN1 BFSP2 BMS1 C14ORF56 CA5A CAD CAPN1 CBX5 CCDC68 CCR8 CD2AP CDK6 CERS4 CFAP70 CKS1B CLPS CLSTN3 CLTA CMA1 CNIH1 COA7 COPG2IT1 CRP CRYBB2 CRYZ
CSAD CSRP1 CSTA CTLA4 CYP2C19 DCAF8 DCLK2 DDX47 DENND6B DGAT1 DHX29 DNA2 DNAJB14 DNAJC8 DNMT1 DNTTIP2 DOP1A DPF1 DST EEF1G EHHADH ELF2 EMILIN2 ERCC3 EVPL
FABP2 FAM20B FBXL8 FBXO11 FBXO22 FBXO9 FKBP4 G3BP2 GCKR GDF15 GGPS1 GLRX GLUD2 GNAI3 GNAT1 GNS GOLM1 GPAA1 GPATCH4 GPR137B GSTCD GTF2A2 GTF2H2B GTF3A GTF3C4
GZMA HLA-G HLCS HMGXB4 HNRNPK ICAM2 IL17A IL2 IL22 IL7 INSL5 INTS7 IPPK IRAK4 ITGB1 IVD KBTBD4 KCNIP2 KCNQ3 KDM5B KDM7A KHDRBS1 KIF2A KLHDC4 KLHL25
KNTC1 KRT18 KRT7 LOC100129361 LOC729799 LSM3 LTA LYZ LYZL6 LZTS3 MAB21L4 MAIP1 MAP3K3 MAP3K4 MAPK1 MATK MATN3 MC2R MCF2L MCM3 MCTP1 MECR MGAT3 MIA2 MICU1
MOK MORF4L1 MRGBP MRPS10 MRPS16 MYCBP2 MYH6 MYNN MYO10 N4BP2L1 N4BP2L2-IT2 NFE2L2 NFS1 NIN NPHP4 NRAS NRXN3 NSL1 NT5DC3 NTN3 NUDT7 NUP54 PAN2 PANK2 PARVB
PCBP2 PCCB PCMT1 PCNX1 PFDN1 PHF20L1 PIK3C2G PIK3R2 PIK3R4 PIKFYVE PIWIL1 PJA2 PKD1P1 PLAAT2 PLCH1 PLEKHA6 PLEKHG3 PLEKHG6 PLOD2 PNLIP POLR2G PPAN PPIA PPP1R11 PRLR
PRMT2 PROSER1 PTPA PVT1 RAB17 RAB3GAP2 RASAL2 RBBP7 RCC1L RFPL2 RNF185 RNF5 ROM1 RPL23A RPL30 RPL39 RPLP0 RPS23 RPS24 RPS27 RPS6 RRP8 RUFY3 SAP30 SAP30BP
SDHAF1 SDHB SECISBP2 SEMA4F SERPINE1 SFI1 SLC25A10 SLC25A13 SLC35F2 SLC3A2 SLC4A1 SLC5A4 SLC5A6 SMARCA4 SMCHD1 SMUG1 SNRPC SNTG2 SPHK1 SPP2 SRPX2 SRSF10 STAMBP STX3 SYNGR4
TAS2R7 TAS2R9 TECPR2 TEX2 THRB TMED1 TMED7 TMEM158 TMEM185B TMEM53 TMPRSS2 TNFRSF1A TNK2 TP53I11 TPT1 TRIM33 TTC9 TTLL4 TUBA3C TUBB6 TUFM TUSC3 TXNDC9 TXNRD1 TXNRD2
UBA7 UBAP2L UBE2A UBR7 UBXN6 UTP18 UTP25 VIM VPS45 VTN WIZ WWC1 XAB2 XPA YARS2 ZBTB39 ZDHHC13 ZMAT5 ZNF160 ZNF274 ZNF318 ZNF337 ZNF35 ZNF446 ZNF580

Set: GABBR2 knockdown 96h HCC515
